Organism: Mus musculus
Source: Enrichr library RNAseq Automatic GEO Signatures Mouse
Set type: genes differentially expressed between conditions of a GEO RNA-seq study

Up-regulated or higher (250):
Abat, Abcb8, Abcc4, Abcd3, Abcg2, Abhd3, Abhd6, Acaa1a, Acaa1b, Acad10, Acad12, Acadl, Acadm, Acadvl, Acot1, Acot2, Acot6, Acot8, Acox1, Acsf2, Acsf3, Adam11, Adhfe1, Afg3l1, Akr1c18,
Aldh1a1, Aldh1a7, Aldh3a2, Aldh9a1, Amn, Anxa7, Apmap, Arpp19, Atox1, Atp5if1, Atp5mc3, Atp5mj, Atp9a, Atxn10, BC004004, BC026585, Bhlhb9, Bkgd, Bsg, Ca2, Capns1, Cd276, Cenpm, Ces2c, Chchd10,
Chchd6, Chpt1, Chrna2, Cisd3, Clstn3, Cmbl, Coasy, Cops6, Copz2, Coq4, Coq8b, Cox6b2, Creg1, Csrp3, Ctc1, Ctps2, Ctsd, Ctse, Cyp17a1, Cyp2a22, Cyp2a4, Cyp2b10, Cyp2j6, Cyp4a10, Cyp4a12a,
Cyp4a12b, Cyp4a14, Cyp4a31, Cyp4a32, Cyp51, Dcaf12l1, Ddt, Decr1, Dglucy, Dhcr24, Dhrs7b, Dlst, Ebp, Ebpl, Ech1, Eci1, Ehhadh, Entpd5, Ephx2, Erg28, Ermp1, Etfb, Fabp1, Fads2, Fam241b,
Fdft1, Fdps, Fitm1, Fmo1, Ftl1, Gal3st1, Galk1, Gatb, Ggct, Gins1, Gnpda1, Golm2, Gpat3, Gpx4, Grhpr, Gsta1, Gstk1, Gstm4, Gstt2, H2-Q10, Hacl1, Hadh, Hadha, Hadhb, Hmgcl,
Hmgcs1, Hmgn1, Hprt1, Hsd17b10, Hsd17b11, Hsd17b12, Hsd17b4, Hspd1, Hspe1, Htatip2, Hycc1, Ifi27l2b, Irf1, Isoc2a, Isoc2b, Mpp1, Lgals1, Lig1, Limk1, Lss, Mcat, Mccc2, Mcm6, Mgmt, Mipep,
Mmab, Mocos, Mogat1, Mrap, Mrpl15, Mrpl44, Mrpl45, Mrps27, Msmo1, Psap, Mvk, Myh14, Nagk, Nnt, Npnt, Nrp2, Nsdhl, Nt5e, Osbpl3, Pard6b, Pebp1, Pgam1, Pgap2, Pgd, Phb1,
Plbd1, Pltp, Pmvk, Pnpo, Pold2, Poldip2, Pole, Ppif, Prxl2a, Psma7, Psmb4, Psmb5, Psmd4, Psme1, Pyroxd2, Ran, Rarres1, Rdh11, Rdh16, Reep6, Retsat, Rexo2, Rnf181, Rogdi, Ropn1l,
Rpa1, Rsph3b, Rtn4, S100a10, Cd36, Scpep1, Selenbp1, Sema5b, Serinc2, Sigmar1, Sirt5, Siva1, Slc16a11, Slc18a1, Slc25a20, Slc27a1, Slc27a4, Slc35f2, Slc39a5, Slc48a1, Slc6a16, Smdt1, Acat2, Spc24, Sphk2,
Spon2, Suclg1, Suclg2, Sulf2, Swi5, Taldo1, Tceal8, Me1, Them7, Thnsl2, Tm7sf2, Tmem134, Tmem147, Tmem184a, Tmem97, Tmem98, Trappc6a, Uap1l1, Uck1, Ucp2, Ugdh, Vnn1, Vnn3, Vwa8, Zwint

Down-regulated or lower (250):
AA986860, Aatk, Adh7, Aff4, Ahsg, Akap13, Akirin1, Alb, Alcam, Angptl4, Aox3, Apc, Apoa4, Apoc3, Apof, Apom, Armcx3, Arsg, Aspdh, Tat, Atl2, Atp2b1, B230219D22Rik, Baiap2, BC024978,
Bco1, Bhlhe40, Bnip2, Bptf, Btaf1, C1s1, C4bp, C6, C8a, C8b, C9, Cabyr, Cadm4, Cadps2, Cbs, Ccn2, Ccnf, Cd4, Cebpb, Cebpg, Celf1, Celsr1, Celsr2, Cenatac, Cep85l,
Ces1b, Ces1c, Cfh, Cfhr2, Cfhr4, Cfi, Cflar, Chd7, Cmah, Col27a1, Col5a3, Cped1, Cry1, Csrnp1, Ctcfl, Cxxc1, Cyp2c70, Cyp2d40, Cyp39a1, Cyp4f14, Dcn, Ddx17, Ddx23, Dhx33, Dmd,
Dpy19l1, Dusp1, Enpep, Errfi1, Extl1, F5, Fgf1, Foxo1, Foxo4, Fuz, G6pc1, Gadd45g, Gask1a, Gcnt4, Ghr, Gm20523, Gm37102, Gm42715, Gm6211, Gm8941, Golph3, Gpc4, Gprin3, Gsdmd, Gstp1,
H2-Q7, Hamp, Hcn3, Hectd1, Herpud1, Hnrnpm, Homer2, Hopx, Hsd11b1, Hsd3b5, Hyal1, Ifitm3, Ifrd1, Il1r1, Il1rap, Inhba, Irf2bp2, Irf5, Irf9, Itih1, Itih2, Itih5, Itpr1, Kcnc3, Kcp,
Kdm3a, Klf13, Klf15, Kmt2c, Lama3, Lpin1, Lrrfip1, Lrtm1, Lurap1l, Mafb, Maml3, Map4k2, Mbnl1, Med12, Med13l, Mug1, Mug2, Mup3, Mycn, Myo1b, Naa15, Nat8f7, Nedd4l, Nfib, Noct,
Nom1, Npas2, Nrbp2, Nrtn, Pcgf2, Pcnp, Per1, Per2, Pfkfb2, Pfkfb3, Pik3r1, Pikfyve, Pim3, Pklr, Pla1a, Plin4, Ppard, Ppfibp1, Ppm1b, Ppp1r1b, Ppp1r3b, Ppp3ca, Ppp4r2, Ppp4r3a, Praf2,
Prdx4, Ptp4a1, Ptprk, Tns1, Pygl, Rasgef1b, Resf1, Rnf144b, Rnf169, Rora, Sdr9c7, Senp1, Serinc3, Serpina11, Serpina12, Serpina1c, Serpina1d, Serpina1e, Serpina3c, Serpina3k, Serpina3m, Serpina4-ps1, Serpine2, Sgk1, Shld2,
Skil, Slc17a2, Slc22a28, Slc22a7, Slc25a25, Slc25a27, Slc25a47, Slc25a51, Slc30a10, Slc37a4, Slc38a2, Slc3a1, Slc45a3, Slco1a1, Slco2a1, Smim10l1, Spaca6, Srgap3, Srrm4, Ssr4, St3gal5, Tbx2, Tcf4, Tcim, Tent5a,
Tff3, Tgfbr1, Tkfc, Tob2, Tomm40l, Trim30d, Trim65, Trp53inp1, Tsc22d3, Tsku, Ttc39c, Ubr2, Ubr5, Vamp2, Wnk4, Wsb1, Xkr6, Yod1, Zbtb18, Zc4h2, Zeb1, Zfp146, Zfp273, Zfp335, Zfp91

Gene list: Genome Resequencing Liver Model GSE121057 1
Study: GSE121057
